LIF
Homo sapiens, Harmonizome dataset LINCS L1000 CMAP CRISPR Knockout Consensus Signatures

leukemia inhibitory factor. The protein encoded by this gene is a pleiotropic cytokine with roles in several different systems. It is involved in the induction of hematopoietic differentiation in normal and myeloid leukemia cells, induction of neuronal cell differentiation, regulator of mesenchymal to epithelial conversion during kidney development, and may also have a role in immune tolerance at the maternal-fetal interface. Alternatively spliced transcript variants encoding multiple isoforms have been observed for this gene. [provided by RefSeq, Mar 2012] (NCBI Entrez Gene Database, 3976)

Link: https://ncbi.nlm.nih.gov/gene/3976
Set type: gene perturbation
Association: gene-gene associations by differential expression of gene A following perturbation of gene B
Measurement: gene expression by L1000 assay

Increased expression (249):
SSBP2, MAP7, NUSAP1, LOXL1, COMP, SELENOP, FGFR3, SMC1A, HMGB2, CXCL9, TPSAB1, SERPINF1, MMP1, TMEM158, AKT1, ASPN, SLC37A4, PHACTR2, RBM3, LDOC1, RAPSN, PMP22, TSPAN12, KANK2, TXLNA,
TMEM165, SDC2, RRAGA, GREM1, TIMP3, CEL, INSIG1, HOPX, BAD, DEGS1, FAM3C, ANPEP, PRDX2, CCL19, POSTN, MMP9, THAP12, PLPP3, PLXNC1, RACGAP1, THBS1, DNMT1, GNAS, DSP, NPM3,
JCHAIN, CRIP2, SKIC2, IMPA2, DCLK1, COL10A1, NDUFB6, KRAS, SPINK2, CTSK, HMGB3, TBCD, LOX, SLC6A8, S100A2, TMT1A, TCF4, SKP2, NPTN, EML3, COXFA4L2, SLC29A1, DSE, TACC3, CCDC92,
GSTA1, CLEC7A, GRIA2, PDGFRA, DPM3, MCUB, SPON2, MAEA, TYMS, BTBD3, IKBKE, PHTF2, SH3BGRL, CDH11, FZD2, CDK2AP1, SEC23A, ENC1, SNAI2, THOC6, FASN, ADAMDEC1, CXCL10, PAXIP1, CDCA4,
AMIGO2, LMNB2, INPP5A, TSPAN4, MPC2, RAMP1, TOP2A, GAS1, PGRMC2, ITGB3BP, GRAMD4, LY6E, HOXB2, RPA3, DYNLT1, TGFB1I1, PLEKHF2, SKIC3, COL3A1, MMP11, SOCS5, AKR7A2, NOTCH2, PDE10A, MACROH2A1,
TNC, LRRC15, TENT4A, CKAP4, PDGFC, TOX3, CYFIP1, IGFBP1, CRLF1, ARHGEF40, KIF20A, PCLAF, ELN, SLBP, RIN2, SCAF11, MFAP5, LGALS2, CHMP6, PRC1, SLC20A1, NRGN, LEF1, NEK2, AEBP1,
MEIS1, CD14, ENPP1, SLC25A1, GNAO1, GNG10, ISYNA1, PIAS3, SERPINI1, NMU, TRAF5, PTTG1, SMC4, PTPN13, SEC24D, COL5A1, CENPU, P4HB, CD84, EMP3, MEST, STK26, DCK, GNA11, EZH2,
ADARB1, ACTL6A, TSPAN5, H2AX, EXPH5, HNRNPR, FAT2, OGFOD3, LGR4, RNH1, PANK3, CD320, SEPTIN10, PERP, PPP1CA, MAD2L1, DLG3, MBL2, ADAM9, LRBA, SYNGR3, CAAP1, CCNG2, NPEPL1, GRK2,
PCGF3, H2AZ1, MEIS2, DEK, PI4KA, PLOD2, UGT2B17, DUT, NNMT, TWF1, NELFCD, SCARB1, ENO1, SREBF1, TMEM14B, FARP1, TRMT11, CD40, TM2D3, EIF1AX, INTS1, ATF1, PDGFRL, HAUS3, SLC25A6,
BCAT2, TK1, COL16A1, FGL2, IDO1, PLCB3, PLTP, SDF4, GINS1, DGKZ, RPS6KA5, GTF2A2, MSANTD2, ECI1, VPS13C, MRPL12, TMED7, AMDHD2, CILP, MANSC1, RCAN2, DDX39A, TNS3, NUP54

Decreased expression (249):
CXCL8, S100P, CRYAB, HSPA1A, ANXA1, MAL, ANXA3, TSPAN8, LCN2, CDKN1A, IFI27, ASS1, KLK10, AKAP12, ATF3, NEBL, DKK1, DEFB1, CSGALNACT1, CXCL5, RNF167, SLPI, CEACAM1, GPM6B, CXCL1,
PSAT1, GPRC5A, ALOX5AP, MYBPC1, CHAC1, CALB1, FOSB, H2AC6, NUDT4, CLIC5, MT1M, HSPD1, AOC1, KLK11, EIF1AY, POPDC3, ABLIM1, TARBP1, BMP2, TNNC1, PADI2, ATP1A2, KIF5C, TARP, PLP1,
LGALS3BP, EGR1, HSPB8, RCAN1, CCL20, OPTN, PDE4B, TCN1, MT1X, ERAP2, HSPH1, LAMP3, S100A12, SELL, MT1G, SLC4A4, FLRT3, RBM34, CXCL12, ALCAM, ATF4, KLK6, H2BC5, RELB, TSPAN7,
FXYD3, MT1E, MT1HL1, EDNRB, ABCG2, CRABP1, KPNA4, SELE, GPD1L, CEMIP, MVP, ANK2, KYNU, TACSTD2, PPP1R15A, CEACAM6, SLC6A14, EIF5, GABARAPL1, NUDT9, MTUS1, BCL2A1, MT1H, RND3, TRIM22,
LTF, MALL, TP53I3, SLN, LDB3, MT1F, LAMC2, IL6ST, DDX11, SCEL, ZDHHC6, DHRS2, C7, NOLC1, BAMBI, MX1, GDF15, NEFH, SERPINB2, C14orf132, CAPN3, IER3, SLC1A1, HSP90AA1, EEF1A2,
SH3GL2, ATP10B, PEBP1, TNFAIP3, RHOF, SLC2A10, UCHL1, SLC18A1, ANKRD13C-DT, BIRC3, MYO1C, DHRS9, ZBED2, MAP4K4, RNASET2, SEMA3B, TMEM100, ACTA1, RPS6KA2, STOM, RND1, TFF1, OLFML3, OGA, BAG3,
TGFBR2, GNAI1, RIPK2, FOSL2, AKR1B10, CNTN1, SLC5A6, WARS1, ELL2, RRAGD, KLK13, TIPARP, ABCA8, ACP3, PNMA2, SLC7A11, PMAIP1, PMP2, PDZK1IP1, SOX10, IRS2, SARS1, GATD3, ATP6V1D, CDV3,
HGD, ZMAT3, SPRR3, MAP1LC3B, HSPA12A, OSBPL9, ACP1, CDC42SE1, YPEL5, TAF10, SORD, CHD7, TTC39A, P4HA2, GSTP1, ISG15, S100A11, PSAP, LMCD1, TMEFF1, NTRK2, SH3BGR, HOMER1, RAB11FIP1, CXCL3,
STAC, CYBA, NEDD9, SRPX, HSPA8, ABAT, TREM1, HBEGF, UPP1, TUBB2B, PRKCQ, PPP1R16B, IFRD1, ACAA1, PRKCH, NMB, IL33R, KCNJ16, HSPA5, MME, CYP4B1, ALDH3B1, DNAJB1, HACD3, SERPINA3,
ATIC, GAP43, PCTP, TCEAL2, TCIM, FOXO1, SERPINB8, DDIT3, ABHD5, SCUBE2, DEFB4A, TEK, GCNT3, PI3, SMPX, IARS1, FAM107A, TRIP6, TSPAN1, GREB1, CAV1, AREG, IFIT1, TOMM20
